# CRCGN015_MCF10A.TP53.M_24H:O21

Organism: Homo sapiens
Source: Harmonizome dataset Carcinogenome Chemical Perturbation Carcinogenicity Signatures
Set type: small molecule perturbation
Association: gene-small molecule perturbation associations by differential expression of gene following small molecule perturbation
Measurement: gene expression by L1000 assay

sulfallate 11.19 um perturbation at 24 h in MCF10A.TP53.M (Carcinogenome)

Increased expression (90):
EAPP, INPP4B, ZNF589, SNX11, EDEM1, TGFBR2, GPER1, COMP, SPTSSA, GNAI1, TIMM22, IMPACT, PSMA6, NIPAL2, SLC12A5, PEX26, TMEM242, NOSIP, DAND5, BAX, HS3ST2, RBFOX1, WDR5B, MT-ND5, CA7,
CAPN1, ZKSCAN3, ELAC1, ZBTB44, ZNF669, CACNB4, EPAS1, GRIN2A, GADD45A, BSN, NPTX1, BAK1, SCN3B, KITLG, TOPBP1, PHACTR1, ZNF140, PRAMEF26, CADM1, CCDC85B, KHDRBS2, XDH, OTUB1, ARL4C, WDR7,
LDAH, WWC2, RTN2, ZG16, AKT2, PTK2B, SLC26A4, PLA2G3, NAGPA, ANKRD44, HTRA1, AOC1, CMKLR1, ATXN7L3B, FBXL2, DHRS9, BTBD8, CACNA1F, CCNG2, UNC13A, MAPK10, ZNF223, HACD3, PRORP, TRAFD1,
CFAP69, SSBP3, GSTM2, LHX2, LY6H, PHKG2, KCTD20, RASAL1, CLEC10A, MADCAM1, LYRM9, NCS1, SLC8B1, CCP110, MCAT

Decreased expression (28):
- KIF14 (kinesin family member 14)
- KRT14 (keratin 14)
- ISOC1 (isochorismatase domain containing 1)
- HSPA1A (heat shock protein family A (Hsp70) member 1A)
- ANKRD10 (ankyrin repeat domain 10)
- JMJD6 (jumonji domain containing 6, arginine demethylase and lysine hydroxylase)
- PSIP1 (PC4 and SRSF1 interacting protein 1)
- CD320 (CD320 molecule)
- CRTAP (cartilage associated protein)
- CD81 (CD81 molecule)
- TMEM109 (transmembrane protein 109)
- MXRA7 (matrix remodeling associated 7)
- BLCAP (BLCAP apoptosis inducing factor)
- CARS2 (cysteinyl-tRNA synthetase 2, mitochondrial)
- GLB1 (galactosidase beta 1)
- ZFP36 (ZFP36 zinc finger CCCH-type)
- TSPAN3 (tetraspanin 3)
- ORC6 (origin recognition complex subunit 6)
- THAP11 (THAP domain containing 11)
- SUCO (SUN domain containing ossification factor)
- RPN2 (ribophorin II)
- RPS5 (ribosomal protein S5)
- KDM3A (lysine demethylase 3A)
- PRPSAP1 (phosphoribosyl pyrophosphate synthetase associated protein 1)
- VLDLR (very low density lipoprotein receptor)
- BAG2 (BAG cochaperone 2)
- MSX1 (msh homeobox 1)
- LMO2 (LIM domain only 2)
